Organism: Homo sapiens
Source: Harmonizome dataset LINCS L1000 CMAP CRISPR Knockout Consensus Signatures
Set type: gene perturbation
Association: gene-gene associations by differential expression of gene A following perturbation of gene B
Measurement: gene expression by L1000 assay

Increased expression (250):
S100A8, S100A9, CXCL8, IPO13, LCN2, HSPA1A, SERPINB2, KRT7, CCNA2, EGR1, FNDC3B, ATF3, PLK2, HMOX1, LTF, TNFSF10, TCN1, HSPA6, TACSTD2, RND3, H2BC5, ADM, CRYAB, GADD45A, XIC,
KLK10, ANXA1, CCL20, SERPINA5, S100P, AZGP1, H2AC6, SLPI, CTSD, ASS1, KRT14, RRAGD, PDZK1IP1, PERP, SCD5, SAT1, CLTB, GPRC5A, SLC38A1, DUSP5, BAMBI, G0S2, KRT19, KRT17, KLHL24,
CXCL1, CITED2, S100A12, NEAT1, CSTA, INAVA, TSPAN1, GCNT3, DNAJB9, PILRB, MVP, IFIT1, AREG, H1-2, DHRS9, KYNU, IFI27, PLAAT3, SNAI2, ZC3H12A, NMD3, KRT23, IER5, IFIT3, CFB,
HSPB8, SCPEP1, SLC31A2, RGS16, CDKN1A, SERPINB5, POLR2D, PALLD, PLAAT4, SULT1C2, RRAGC, NFKBIA, AKR1C3, PMAIP1, C21orf91, DDX21, CDH3, BCL3, CMAHP, CA12, HSPH1, DDIT3, CTSA, AKR1C2, HSPB1,
DEFA4, THBS2, H2BC12, ACSL1, ITGAM, OPHN1, RIPK2, LYN, MYO1B, TRIM29, CD55, PTK2B, MAFB, TIPARP, S100A11, TICAM1, CLEC2B, P2RX5, SLC2A6, RBMS1, NSUN5P1, PFKFB3, TNFRSF12A, PLAU, GABRP,
CXCL3, CASP10, SERINC1, IRF1, DHRS2, ENAH, MYRF, TRIB2, KLF2, CEL, MCM2, RNF128, PROM1, MBD2, CLDN7, GLOD4, TGFA, MAFF, TRAPPC6A, FXYD3, PLIN2, MAP1LC3B, BIK, ZNF281, PTGER4,
ADAM10, AKR1B10, SAMD9, PLIN1, SQSTM1, BTG2, MT1X, CCNG2, MINK1, NSUN5, NEU1, KLF6, PRSS23, PKD1P1, MGLL, KLK11, RPS6KB1, MYC, KPNA4, IL1RN, TFRC, DEPTOR, SIRPA, WWC1, ZNF706,
GALNT3, BPNT2, JMJD6, RABGGTB, FRMD4B, CEACAM6, CEACAM1, S100A7, PPL, CCN2, AOC1, AMOTL2, CNTN1, NRCAM, SPINK1, DNAJB2, GPNMB, PRNP, CASP7, EMP1, TNFAIP2, PIK3CA, USP3, EIF6, SENP6,
AKR1C1, ABLIM1, LAMB3, ADAMTS5, EVI2A, VAV3, SAMD4A, SLC38A2, SMPDL3A, PSCA, HTRA1, ELL2, ZFP36, AIM2, FHL2, UPK1B, XAF1, ARHGEF3, CD38, RNF44, TPD52L1, WAC, ATP6V1C1, VLDLR, AOX1,
SOX4, RPS27L, CEBPB, FGF1, TTC9, PAM, STX1A, AKR1B1, STK38, EIF5, PLOD2, NT5E, SPRR3, MFSD1, SP100, CDV3, NFIL3, SCGB2A2, BPI, CST1, CALB1, RELB, MMP8, EPS8L2, FOSL2

Decreased expression (249):
GAPDH, RPS4Y1, EIF1AY, SIRT3, USP7, CHKB, ABCC4, DLK1, TMSB15A, AKR7A2, FGFR3, HMGB3, KDM5D, CHEK2, ID1, CLU, NUSAP1, UGT2B17, DCXR, DLGAP5, NES, CD40, COL1A2, HNRNPA3, DDHD2,
IMPA2, NID1, NEFH, BIRC5, HSDL2, ECI2, MBD1, CIT, PUF60, FTO, CPS1, HELLS, PTK2, CBR3, RAD51AP1, CACNA2D2, OLFM1, KIF20A, FOXF1, OIP5, RNASEH2A, CPOX, SLC37A4, SPC25, FASN,
CCNF, KIF15, LANCL1, HAL, PRDX2, HMGN5, TRMT5, ELOVL6, SMARCA1, SFTPD, FBXO5, SFTPA2, HADHA, ANOS1, ATP8A1, FOXM1, SPARC, NMU, CRIP2, ENO1, NEIL3, ANP32E, MCM5, POLE2, AXL,
TPM2, H2AX, EPHB2, HMGN2, MYH10, NSD2, PSRC1, NCAPD3, HYOU1, TNKS, NTS, QKI, THYN1, LTA4H, KIF4A, CDCA4, SRD5A1, TEAD4, SUB1, DHRS11, AURKB, REEP1, PRKDC, SLC25A15, FABP1,
DPYSL3, GSTT1, DACH1, ANXA6, FGFR1, TUBA1A, PIMREG, SORL1, RPS5, ADO, CD99, BRCA1, MAGED1, HGSNAT, SRGN, ASF1B, MFAP2, JAM3, PCP4, E2F8, PBX1, KANK2, CTNND1, GNAO1, KDM1A,
LGALS1, AGPAT5, RAPGEF5, SLC26A3, BNIP3, LBR, TFF3, HAT1, ASH2L, OXCT1, OGFOD3, USP1, CDH1, CETN2, SETMAR, SLC22A4, TNFSF13B, HMMR, PRKCA, ALDOC, PPP1CB, TAL1, KIF11, IGFBP2, HMGB2,
CYP2B6, CBR4, FZD10, TARDBP, PBK, SCGB1A1, ASPM, UNC13B, CEP57, ATP2A2, SHCBP1, CENPF, UBE2N, KIAA0232, L1TD1, MFAP4, MAP2K6, KIF18B, CLCA1, DDX3Y, HPF1, NDRG3, PTP4A2, STT3A, PACSIN2,
GTSE1, COL18A1, PPP2R1B, NETO2, NEK2, CERK, PFKL, TNS1, PRC1, MSLN, CYFIP1, ACOT7, CHCHD7, RMI1, SUV39H1, NPTX2, POGLUT2, CRIP1, ALDH1A2, ERLIN2, COL3A1, LMNB1, IFT74, DEFA5, PSMC3,
DHFR, INSIG1, TM6SF1, CDK1, NUCKS1, ASF1A, NRGN, NCAPG, HMGB1, RPS6KA2, FSTL1, NSL1, ANGEL2, MLF1, APLP2, RBM38, KCNJ2, CDCA3, TBL1X, ATP5MC2, GINS2, CYBRD1, MPHOSPH9, AKAP7, MDK,
CCNB2, ACAT2, CDC25C, KCNE4, SUCLG2, LRRC17, UGT2B15, RAPSN, GPSM2, RLIG1, SYNGR3, GNB1, KIF18A, SPAG16, PSPH, SKP2, GINS1, EIF4EBP1, RRM2, SERPINB9, GAS2, WWTR1, LAMA4, GPM6A

Gene set: TBCK
TBC1 domain containing kinase. This gene encodes a protein that contains a protein kinase domain, a Rhodanase-like domain and the Tre-2/Bub2/Cdc16 (TBC) domain. The encoded protein is thought to play a role in actin organization, cell growth and cell proliferation by regulating the mammalian target of the rapamycin (mTOR) signaling pathway. This protein may also be involved in the transcriptional regulation of the components of the mTOR complex. Alternative splicing results in multiple transcript variants. [provided by RefSeq, Mar 2014] (NCBI Entrez Gene Database, 93627)
Link: https://ncbi.nlm.nih.gov/gene/93627
